Set: CRCGN015_MCF10A.WT.HP_24H:F24
Species: Homo sapiens
Database: Harmonizome dataset Carcinogenome Chemical Perturbation Carcinogenicity Signatures
Description: 1h-1,2,3-benzotriazole 11.2 um perturbation at 24 h in MCF10A.WT.HP (Carcinogenome)
Set type: small molecule perturbation
Association: gene-small molecule perturbation associations by differential expression of gene following small molecule perturbation
Measurement: gene expression by L1000 assay

Increased expression (19):
VAV3 ADGRE5 NOTCH1 DYRK3 CCL2 MAMLD1 GARRE1 EML3 KLHL9 DNM1 ANAPC2 NR1H2 PNPLA6 UBQLN2 MAGEF1 LSM14B MELK EMD FAM193B

Decreased expression (13):
DNM1L MTERF3 PUF60 YARS2 HEATR1 PPP2R3C VPS28 SCYL3 BMAL2 FOSL1 BASP1 SCYL2 ELOC
